Azithromycin-225 mg/kg in Water-Rat-Liver-1d
Rattus norvegicus, Enrichr library DrugMatrix

Set type: genes differentially expressed in rat or human cells and tissues after a compound
Resource: https://ntp.niehs.nih.gov/drugmatrix/

Up-regulated or higher (314):
Nr1i2, Nlgn2, Serpina3m, Mrps24, Slc17a5, Stat2, C1qa, Serpina3n, Herpud1, Slc2a2, Dao, Psmd3, Med4, Rpl29, Proc, Lamtor4, Tnf, Asgr2, Cib1, Glod5, Kti12, Adi1, Tmem256, Slpi, Degs1,
Apoa1, Ubl4a, Dazap1, Eif3g, Cnn3, Gne, C4bpb, Agxt2, Atp5po, Timcc, Sdf2l1, Ces1e, Bsg, Psmb3, Psme1, Emc6, Mif, Bri3, Sdc2, Plbd1, Ppp4r3a, Mtss1, Ctss, As3mt, Scn4a,
Apoa5, Polr2c, Prdx4, Gc, RT1-Da, Rpl39, Hoga1, Plau, Cenpi, Klkb1, Tuba1b, Comt, Shmt2, Alb, Galnt5, Igfbp3, Mrpl43, Srsf5, Fgb, Btf3, Arf5, Tat, Fmo5, Ptgis, Mat1a,
Faap24, Fkbp1a, Eif4a1, Cox19, Bach1, Ankrd46, Slc10a1, Alad, Hand1, Hhex, Bcas2, Src, Ak3, Lurap1l, Klf15, Ran, C1qc, Acp3, Ebpl, Rpl10, Mgst1, F5, Hprt1, Rps3a, Mbd3,
Tprg1l, Pklr, Mfsd2a, Abhd14b, Ppcs, Decr1, Arg1, Luc7l2, Col18a1, Gda, Hpn, Clu, Mgat1, Cpt1a, Pfkfb1, Psmb10, Cpn1, Pxmp4, Klc4, Higd2a, Snrnp25, Inhbe, Nipsnap1, Gss, Pts,
Pemt, Apoe, Cfi, Slc27a2, Lsr, Srd5a1, Zfp36, Grhpr, Cfap20, Ung, Gsr, Pacsin3, Adh1c, Upb1, Glul, Mmp2, Amfr, Mag, Banf1, Pbld1, Mrps35, Slc22a7, Gsta2, Ca3, Spp2,
Ndufs7, Msmo1, Hmox1, Popdc2, Grpel1, C8b, Slc25a25, Serpina11, Cldn3, Desi2, Cyp2e1, Copb2, Cyp51, Npc2, Sft2d1, Lamp1, Orm1, Erp29, Churc1, Jade1, Adra2b, Gadd45gip1, Gtf2b, Hacl1, Mbl1,
Baz1b, Rps11, Prelid1, Ptgr1, Plg, Pigu, Polr2i, Pck1, Arl1, Nr0b2, Tsku, Msrb1, Mgat3, Apoa2, Pxmp2, Rnd2, Araf, Farsb, Plac8, Ace, Sc5d, Gstp1, Kcnmb1, Tpsb2, Cdc45,
Prph, Prlr, Adora1, Unc5a, Nptxr, Khk, Hsd17b2, Capn15, Vkorc1, Btbd2, Dnajc3, Gdf15, Sert1, Gsta3, Hspe1, Atp6v0b, Iah1, Srp68, Arhgap8, Pnp, C5h1orf210, Acsl4, C4bpa, Cyp7a1, Cyb5a,
Eef1b2, Rpl18, Sds, Stbd1, Sparc, Mrps5, Cyp1a2, LOC679725, Cox14, Tst, Zeb1, Masp2, Ufsp2, Ccs, Acly, Naxe, Rapsn, C9, Odc1, Fcf1, Smad5, Stmp1, Rheb, Hadh, Lamtor1,
Sult1a1, Uqcrh, Serping1, Enc1, Emc3, Creb3l1, Prodh2, Sult2a1, Glyatl2, Cd74, Pabir1, Id3, Pi4kb, Tmem14c, Serpind1, Ndufs2, Usp2, Mat2b, Tacr1, Ccr5, Fabp7, Ang, Hspa8, Lipc, Acadvl,
Haao, Ces1c, Npm1, Rnase4, Acyp1, Gabarap, Mrps16, Hadhb, Dhrs1, Stard10, Clta, Cyp17a1, Prdx2, Uox, Aspg, Mpst, Rps17, Nedd8, Grn, Hmga2, G6pd, Isg20l1, Commd5, Vtn, Atp5mc1,
Psmc4, Rps15, Stap2, Dapk1, Ddx1, Amacr, Kif2c, UGT1A6, Slc7a7, Ndufs6, Polg2, Ypel3, Atp6v1c1, Mtarc1

Down-regulated or lower (286):
Diaph1 Cideb Hrg Pccb Tmed2 Eif2s2 Cdc5l Notch2 Psme2 Ghdc Ctdsp1 Acox2 Canx Slc16a1 Pdia3 Cmbl Kcna2 Dstn Cxxc5 Ttn Fbxw5 Tln2 Retsat Selenof Nsdhl
P4hb Gdi2 Fbp1 Bzw1 Tollip Kctd6 Rbm39 Cyp2c11 Cpeb4 Akr1a1 Gucy1b2 Cpb2 Pex13 Slc19a2 Rrp7a Tcp1 Ctsf Alcam RGD1309362 Sod2 Apcs Cp Pah Pgk1 Gstm1
Cmpk1 Pigr Serpina3c Ndufa3 Wdr13 Gbe1 Apoc1 Arhgef19 Esd Myh9 St3gal6 Znrf1 Plbd2 Avpr1a Isca2 Socs2 Gstt3 Cth Pex5 Ftcd Enpp2 Zfp36l1 Cyp3a23-3a1 Marchf6 Gpha2
Gnpnat1 Nipsnap3a Ugp2 Pdk4 Adora3 Cyp2f4 G6pc1 Xpo7 Vps51 Cyp3a18 Nomo1 Dab2ip Cdc50a Rbp1 Bkgd Pgap6 Fyttd1 Tubb4b Aldh3a2 Hmgn1 Pitpnb Auh Fetub Psme4 Kank1
Prdx1 Kynu Clpx Tsc22d1 Ldhal1 Plpp3 Hmgcs1 Ddc Rnf10 Ppp1r3c Fabp1 Itih3 Otc Tm9sf2 Slc25a30 Bmal1 Sypl1 Selenop Tfrc Hsd3b7 Carhsp1 Vps25 Rai14 C5l1 RGD1565157
Slc7a12 Mal2 C17h6orf62-ps1 Acaa2 Adipor2 Hao2 Fads1 Insig2 Adtrp Btbd1 Cxcl12 Eif5 Pttg1ip Enpp3 Atp6ap2 Ndufv2 Cib2 Akr7a3 Sult1e1 Slco1a1 Mpc1 Rpl12 Rad23b G0s2 Atp5mc3
Pacc1 Gnmt Osbpl9 Maob Nit2 Acat1 Tspan31 Tsen34 Rbm8a Smpd1 Nfatc4 Ldha Tmem205 Nme2 Pmvk Thada Uqcc2 Me1 Pnrc1 Ceacam1 Rab11a Slc39a8 Ppa1 Selenoi Ttc13
Rbis Anp32a Itih4 Serp1 Nr1h3 Pmpca Oaf Asic3 Ccdc47 Cyp2c22 Mrpl16 Ubqln1 Stt3b Pgrmc1 Rpl23 Nfib Echdc2 Ndfip1 Cyp2c6 Acsl3 HSD3B Dhtkd1 Cavin3 Rcbtb2 Dnaaf9
C2 Stag1 Cops4 Gck Tmed9 Cox7b Uqcrc2 Sec11c Ppm1b Ndufb5 Pon1 Baat Egfr Sdhb Ethe1 Abcb11 Kdelr1 Dgat2 Nnt Ppp1cb Nae1 Htra1 Acox1 LOC685548 Stmn1
Stac3 Dus1l Ahcy Gckr Slc22a18 Helz2 Psmd2 Timm23 Slco2b1 Mrps33 Mxd4 Gamt S100a16 Hp Nek7 Psma5 Tram1 Nrep Dmac1 Lage3 Rarres2 Ei24 Ssr3 Mrps7 Rpsa
Kdelr2 Pdia5 Lypla1 Acadm Clp1 Hspa5 Tbce Ltap1 Acads Acsm2 Tspan12 Rps19 Litaf Tmed7 Cops9 Txn1 Mst1 Osgin1 Cbs Akr1d1 Csrp1 Vdac2 Acsl1 Emc10 Psmb7
Pcbp1 Nfe2l2 Net1 Gk C13h1orf115 SULT1C1 Itpa Asgr1 Aldh6a1 Rps20 LOC120101643
